Organism: Homo sapiens
Source: Enrichr library RNAseq Automatic GEO Signatures Human
Set type: genes differentially expressed between conditions of a GEO RNA-seq study

Up-regulated or higher (250):
ABO, ADAM19, ADCY1, ADGRL2, AK4, AMIGO2, APLP2, ARHGAP22, ARHGAP39, ASS1, ATN1, ATP2C2, ATP5ME, ATP6V1C2, AUTS2, BCL6, BEND7, BEX1, BMP8B, BOD1L1, BRD7, BRINP1, C12orf57, C2orf72, CADM3,
CALB2, CALML3, CAVIN2, CC2D2A, CD14, CD74, CDCA3, CDH6, CEACAM6, CEBPA, CERK, CIMIP2C, CLDN11, CLDN16, CLDN3, CMPK2, CMTM6, CMTM7, CNN2, CNNM4, COL18A1, COL26A1, COPS7A, CPSF1, CPT1A,
CTBP1, CTDSP1, CXXC5, CYB5R2, CYP4F3, DAAM2, DAB2IP, DCAF12L1, DCAF16, DDX11, DEPP1, DERL3, DIRAS1, DLGAP1, DLX3, DPYSL3, DSCAML1, DTX1, EEF1D, EI24, ELN, EMC10, EMG1, EPB41L3, EPB41L4A,
EPHB3, EREG, ERF, ERGIC3, ERMP1, EVC2, EYA2, F2RL1, FANCD2, FBLN1, FBXL6, FERRY3, FLOT1, FOXQ1, GAK, GAPDH, GAS1, GBGT1, GDA, GFUS, GLDC, GNAL, GPC6, GREB1, GRIK5,
GSDMC, H2BC9, HEATR3, HOMER2, HOXB6, HPDL, HSD17B8, IMPA2, INHBB, ITGB5, KCNF1, KCNK5, KHDRBS3, KLK6, KLK7, KLK8, KRT23, LAMB1, LGI2, LMNB1, LPCAT3, LRATD1, LRP11, LRP3, LRPAP1,
LRRC8D, LTBR, LY6E, M6PR, MAEA, MAF1, MALL, MAN2B2, MAPK8IP2, MEIS1, MEST, METRN, MKX, MLF2, MPV17L, MREG, MRPL51, MSI1, NAPRT, NCAPD2, NDUFA9, NECTIN1, NETO2, NFIA, NGEF,
NLRP2, NOMO3, NOP2, NR2F1, NR6A1, PAX9, PCDH1, PCDHA6, PCDHB2, PCSK5, PDE4A, PHB2, PHETA2, PIK3R3, PKIB, PLCXD3, PLTP, PLXNB2, PPP1R14C, PPP1R16A, PTCHD1, PTGER2, PTMA, PTPRU, PUF60,
PXYLP1, RAB31, RAD51AP1, RAPGEF3, RASAL1, RASL10B, RASSF10, RCOR2, REC8, RECQL4, RELCH, RHPN1, RIMS4, RPL13A, RPL8, RPS16, RPS19, RPSA, SCNN1A, SCNN1G, SCRIB, SEMA3A, SEPTIN3, SHROOM3, SLC16A14,
SLC16A3, SLC22A3, SLC25A39, SLC35F1, SLC75A1, SLIT2, SMAD6, SMIM22, SMO, SORCS2, SP8, SPTBN2, STT3B, SUSD5, SYT7, TACC3, TANC2, TBC1D14, TBC1D8, TFAP2C, TFCP2L1, THEM6, THY1, TLE2, TLE3,
TMCC3, TMEM214, TMEM248, TNFRSF1A, TONSL, TOX3, TP53I11, TPI1, TRIB2, TRIM29, TSPAN1, TSPAN18, TSPAN33, UPK1B, USF2, USP5, WDR1, WFS1, WNT2B, WT1, ZNF229, ZNF384, ZNF469, ZNF883, ZXDA

Down-regulated or lower (250):
AAK1, ABCC9, ABHD8, AC009133.22, ACO1, ACSL1, ADK, ADRB2, ALAS1, ALOXE3, ALPK2, AMH, ANKRD13A, ANKRD33B, ANXA8, AOX1, APC2, APOBEC3G, ARHGAP1, ARHGAP10, ARHGEF40, ARID3B, ARMCX1, ARSD, ASB7,
ATF3, ATP6V0A4, ATP8A2, BACH1, BCAT1, BRD3, BRD3OS, C11orf68, CALD1, CAMSAP1, CAPN5, CASP3, CCDC80, CCDC93, CCN1, CCSER2, CDYL2, CFAP58, CFL2, CHMP5, CHORDC1, CHST2, CKAP4, CLGN, CLIC4,
COL11A2, COL17A1, COL9A2, COPB1, CORO1C, CPED1, CREB5, CSRNP2, DAP, DCTD, DDX60, DENND2A, DIAPH3, DLC1, DPF2, DRAP1, DUSP1, DUSP14, EDF1, EEA1, EHMT1, EIF4G3, EPB41L2, EPG5, EXD3,
EXT1, FAM86C1P, FBLIM1, FGF2, FHL1, FLNC, FLRT2, FN1, FNIP2, FOXN3, FRG1, FTL, FYN, GABRB3, GATA6, GFRA1, GIMAP2, GIT2, GPR153, GSDME, GSTO1, GTF3C5, HEG1, IER3, IFFO2,
IGF2BP3, IGFBP3, IL32, INSIG1, IRF2, ITGA5, ITPKA, JPT1, JPT2, KCTD20, KIAA0513, KRCC1, LACTB, LIMA1, LITAF, LRRN4, MALT1, MB21D2, MEAK7, MEOX1, MFAP3L, MICAL2, MITF, MNX1, MOK,
MSMO1, MYO10, NANS, NCF2, NCKAP5L, NEK1, NFASC, NLRP1, NMNAT1, NOCT, NOTCH1, NR1H3, NUP214, OCIAD2, OPHN1, OR2W3, OSR2, PARP12, PCYT1A, PEAR1, PGPEP1, PHLDB2, PIK3CD, PINK1, PLCXD1,
PLEKHG4, PLRG1, PODNL1, PODXL, POLM, PPP1R15A, PPP1R26, PRIMPOL, PRR5L, PRRC2B, PSG4, PSG7, PTGR1, PTPN14, PTPRM, QKI, QPRT, RAB11FIP5, RAB30, RAB39B, RAB3B, RAD51B, RAP1GAP2, RASSF8, RBMS2,
REEP6, REXO4, RND3, RNF185, RP11-529A4.4, RP13-672B3.5, RPL7A, RPS3A, RRAGC, RRAS2, RUSC2, SAMD4A, SARM1, SBK2, SEC16A, SEMA3E, SEMA7A, SESN2, SETX, SH3RF1, SIGLEC15, SIPA1, SLC16A2, SLC25A42, SLC2A6,
SLC35E2B, SLC41A2, SLC9A1, SLFN5, SMTN, SNX6, SOCS2, SPAG9, SPRED3, SQSTM1, STK10, STMN1, STOM, STX4, TBC1D9, TEAD2, TENT5B, TFE3, TGFB1, TMA16, TMEM131L, TMEM192, TMEM256-PLSCR3, TMEM40, TNFAIP1,
TNFAIP3, TNNT1, TOR4A, TP53BP2, TRAF1, TRAF2, TRIM58, TRIO, TSC1, TSPAN10, TTBK2, TTPAL, UAP1, UBE2V2, UCK1, UGCG, UPP1, VGLL3, VWA3B, ZBED2, ZDBF2, ZDHHC7, ZNF318, ZNF705G, ZNF827

Gene list: Wnt Olaparib Resistant Ovarian GSE117765 1
Study: GSE117765
